Gene list: CPD002 PC3 24H-lovastatin-10.0
Species: Homo sapiens
Database: Enrichr library LINCS L1000 Chem Pert
Set type: genes differentially expressed after treatment with a drug or compound
Resource: https://clue.io/

Up-regulated or higher (139):
MVB12B, NOSIP, SDHAF3, IGFBP1, ARHGAP19, GNAT1, DLEC1, C1QB, ZNHIT6, MNAT1, VWA7, ANK2, CEBPD, DNMT3L, CCR9, XRCC4, EDEM3, GADD45B, GSTM1, HDGFL3, CPD, ATF1, ZNF451, ALDH1L1, DYNC1LI2,
ASRGL1, FBXO9, IDUA, HSD17B11, ALDH3A1, DCAF6, VAV3, GLP2R, ASMT, COMMD4, ARID1A, CEP72, TAOK2, EPHB2, TFPI, LINC03124, PPARG, TEFM, SLC27A3, ADAM28, POLD4, BLK, HNRNPH3, CBFA2T2, CHRNG,
GINS2, AKT3, CA14, CYP2C9, DSP, CDC14A, MYLK, CRY2, DLGAP4, FGF8, MSX1, EMC8, FERRY3, ADCK2, PTPRC, MPIG6B, ASGR2, NVL, GATA1, CNPY2, AKR1B1, CALY, AK2, CASP10, REEP5,
C2CD5, CASC3, HOMER2, CDH3, RSU1, TRAPPC3, CTNNA1, DPT, C5, NQO2, ADD3, HNRNPAB, HLA-F-AS1, SHC1, HAUS5, GRM4, ADH5, ATF4, XK, DNAJC6, MAIP1, DMRT1, CCND1, KLHL21, ASCL3,
CACNG5, DHRS12, PRKAG2, ARHGAP35, ELK4, FUBP1, CLEC4A, HIRA, CDC42EP1, CDK6, RNPS1, ARHGAP22, ZNHIT2, AKR1C2, TRIM13, FRMPD1, CEP76, ANKRA2, NRG1, PROS1, GNAI3, PTGDR, APOE, INTS3, DDX52,
CA4, IGHM, ARAP2, COCH, CRTC3, APEH, PSMD9, EDA, ETV2, CCL25, MPC2, NPTN, OXSM, DUSP22

Down-regulated or lower (146):
ABCA1 ABCF1 ABHD2 ACOT7 ADAM5 ADAMTS2 ADCY1 AGER AGFG2 ALMS1 ALOX12 ALOX12B AMH ANGPT2 ANKHD1 ANKLE2 ANXA11 ANXA2P3 APOC2 ARF1 ARFIP1 ARHGEF4 ARL1 ASAP3 ASPH
ATP2B2 AURKA B4GALT7 BCL6 BTRC BZW1 C14orf93 C7 C8orf44 CASKIN2 CAT CCL18 CCNK CD209 CD84 CDC123 CDC14A CDC16 CDK10 CDK5RAP3 CDK7 CHD9 CHRNA4 CHRNA5 CIAO3
CLDN11 CLINT1 CNOT4 COBLL1 COMT COPZ1 COX5B CPNE3 CRB1 CREBZF CRK CSGALNACT2 CYP2C9 DDO DHCR24 DHRS9 DPP6 DTNB DYNC1LI1 DYNLT3 E2F3 ECEL1 EED EEF1G EFHC1
EIF4EBP1 ELAVL4 ENOPH1 ETF1 F2R FADS3 FAM120A FBN1 FBP2 FLNB FNBP1 FXYD5 GABPB1 GABRE GABRG2 GAD1 GART GGA2 GIP GNAL GNAS GPAA1 GPX7 GRAMD4 GRIA3
GRIA4 GUCY1A2 H2AC4 H2AC6 HGFAC HLA-DMA HLF HLTF HMGCS1 IFT22 INPP1 IRF5 ITCH ITGA8 ITGB2 KCNJ12 LAMP5 LDAH LHCGR LINC01565 LPGAT1 MAP2K2 MRPL19 NCK2 NIPSNAP1
NIPSNAP2 NRAS PAICS PEX11A PLPP1 PSORS1C2 RMC1 RPL39L SGF29 SLC5A6 SMNDC1 STAT5B TBX19 TGFBR2 TIMM9 TMEM267 TNFRSF25 TNIP1 TRAM2 URI1 ZNF287
